NSC-625987
Homo sapiens, Harmonizome dataset LINCS L1000 CMAP Chemical Perturbation Consensus Signatures

Set type: small molecule perturbation
Association: gene-small molecule associations by differential expression of gene following small molecule perturbation
Measurement: gene expression by L1000 assay

Increased expression (237):
PTPN1, BDH1, KDM5B, ZNF672, C2CD2L, SPTLC2, EZH2, GAB2, PROSER1, CLEC2B, ETS2, ZBTB14, CRYZ, RAD9A, PRRC1, MBIP, TMEM59, ATXN3, SUMO1, EFCAB14, HBP1, PJA2, TJP1, ASH1L, LYVE1,
ACBD3, IMPA2, CNOT8, EIF4A2, AKTIP, NAPG, TSC22D3, AP1G1, RAB2A, SCP2, RABGGTB, ZNF223, TNFAIP1, ALDH6A1, LILRB5, VCPKMT, RRP8, RPL15, UNC13B, PAX9, TXNIP, CASK, AGGF1, FIP1L1, ICAM3,
SUCLG1, CSNK1G1, FCHO1, ACTR10, SSR1, ZSCAN9, VEZF1, ZNF451, SNX2, TGDS, AP5M1, NOAZFP, NEK7, MFN1, HIPK1, CENPC, EMC2, PRP4K, XBP1, UFSP2, IL18, EIF1B, ZNF770, ASTE1, PPP2R5A,
KRCC1, ERBB3, SNX24, CEACAM21, COX6C, MON1B, TAF1A, PAPPA, GVINP1, BCAS2, UBFD1, FAM30A, CSGALNACT2, GLS2, GABPB1, COG4, FOLR2, ZNF318, RNF146, AKAP11, EMSY, BTN2A1, ARID4A, SRP14, C1orf50,
ZNF274, LAMTOR3, ATP6V1B2, LRIF1, GREB1, KAT6A, ATP6V1A, MTSS1, COPB1, FOXO4, TESK1, CLDN1, RBM4, INHBC, HELZ, TCAF1, DDX5, CEBPB, COXFA4, RPS7, GOLGA5, POLR2K, ISCU, PSAT1, NRBF2,
CDV3, RPS6KB1, KDM2A, TSHB, ARK2N, IPO8, CNTRL, DLG1, SECISBP2, TBCA, DNAJC24, RAB6A, PAPSS2, SELL, WDR26, CLDND1, MAGEA11, RPL17, RPL35A, FETUB, ATP6V1C1, BSDC1, NKX2-1, SMG1, MOSPD2,
GNAI3, ABITRAM, PIK3CA, MEX3C, KLK11, TM2D1, STXBP6, GSTM2, GPATCH2L, TMED2, MAP3K4, SOX4, CDK12, ZMYM6, RBM4B, ZXDC, CCNA1, PSMD5, EXOC7, LGALS8, TSPAN3, KLK13, CYP19A1, RPL30, GABRE,
CFL1, OSBP, PTPN21, SLC25A40, BET1, TFG, RHEBP1, DNAJB9, RNF122, STX3, ATP10B, DCLRE1B, VPS39, ELF1, SAA3P, TUBA1B, MCL1, HSPB8, UQCRB, NFYB, FCGR2B, SECISBP2L, COLEC11, RANBP9, SLC16A7,
SARS1, ZNF250, FBXO9, FOXL2, SLC33A1, C2, SLC25A24, PLD1, RIOK2, CD47, CAPN7, SEC24A, ACAP2, RAP1A, TXNRD1, SNIP1, EPS15, HSPBAP1, ZXDB, PRKAB1, PSMA5, TAS2R16, RNF114, SRSF11, GBP2,
NSD3, SEC62, CNOT6, TBC1D19, RCOR1, ITCH, MARCO, KLHL20, SLCO2B1, WAC, ARL8B, USP8

Decreased expression (208):
NAA80, SLC19A1, PDE4A, CROT, SCAMP4, PITPNC1, PPP1R3C, TMEM158, ADM, EPS8L1, COL8A2, LTF, PLAAT2, SACS, PLBD1, COL9A2, SYTL2, UPK2, ZNF423, ZNF91, LOXL2, CNP, TRMT2A, CDH22, TMEM161A,
THOP1, CDCP1, SNTA1, PIGQ, MTCL1, CTRC, LEF1, REG1A, APBA2, SLC14A1, TPI1, RAB36, GPX1, TTC12, PDE9A, SRI, PGAP2, TSPAN9, MEAK7, VWA5A, FOSL1, PLA2G10, BCAR3, WNT5B, FSTL1,
GALNT2, REEP2, GALE, SLC22A4, B3GAT1, RYR3, KCNE1, SLC27A6, G6PC3, PEX7, HYI, CTRB2, PFKP, ZIC4, JAM3, MCAT, JMJD4, TPM2, GAS2L1, CFAP410, TMEM121, NME4, WWOX, ZNF385D, MCM7,
ARHGEF9, KCNJ12, FZD2, CD151, CSN3, CD8A, MZT2A, URB1, ZNF358, NCLN, MIPEP, DHRS12, ASIC1, LDHB, DECR2, OGFRL1, LHX5, HOXC8, NFATC1, PIP, DBN1, OGFOD3, ZCWPW1, PIERCE1, TEX11,
BARX1, TSGA10, CDK2AP1, GRSF1, GPRC5A, ELMO3, RGS11, EFEMP2, TP53, TBC1D1, AARSD1, GALNT14, MOK, SLC4A4, SDC1, RAB40AL, COA3, TAPBPL, NXN, CYB561D2, PSCA, EMP3, POSTN, CST4, PRRX2,
FAAP100, NOC4L, SOCS2, AXL, BTBD2, SLC38A10, MEIS2, ACOX3, SLC1A2, DUS1L, ARHGAP21, ACTR3B, SOSTDC1, ALPK3, SERPINA3, MRPL23, ITGB4, DIXDC1, AMOT, LY6G5C, IFIT5, LRPPRC, NOP2, LRP2, PEX5,
HOXC10, ZNF544, SHOX2, SMPD2, GNAZ, NRN1, KXD1, FZD7, TXNRD2, WDR18, POMGNT1, EPCIP, RNF126P1, TIMCC, EFHD2, MID1, TBX21, SNAPC4, DTNB, UBTD1, MRPL28, FHIT, DZIP1, ASPSCR1, MAN1B1,
PNPLA4, TM7SF3, CTNND2, FOXF2, PLEKHF1, LDLRAD4, ZNF593, TRAF3IP2, DNAJC11, RRP7A, TRIM46, FKBP8, COX15, RHBDL1, PACRG, SPOCK1, FHIP2B, NUDT18, HEMK1, LYN, TGFBI, ANGPTL4, TSNAXIP1, NACAD, CDC14B,
TMED3, ENDOG, MMP7, INPP4B, ELN, TSKS, KHNYN, CRACDL
